# HMB-Val-Ser-Leu-VE

Organism: Homo sapiens
Source: Enrichr library Proteomics Drug Atlas 2023
Set type: proteins whose abundance changes after treatment with a compound
Resource: https://www.nature.com/articles/s41587-022-01539-0

Up-regulated or higher (146):
SEC62 TNIP2 ESRRA TTC27 ERVMER34-1 STYK1 TSR2 GABPB1 ZFP30 PRXL2A RBM47 ARHGAP42 CST6 ZNF354A DGKQ KANK3 BSDC1 BAHCC1 ZNF57 MAPK12 SRRD MRC2 SLC10A4 PVR ACD
IFT22 TIMM9 TTYH2 FTH1 LGALSL RETREG1 BANF1 TIMM10 NKAP ENO1 ZMYND19 GLDC PPP1R35 PDE4DIP MEGF8 ARL13B HLA-E AGPAT2 TBC1D14 SLC6A8 PTMA PABPC1 ZBED5 RABEP2 RGS19
IMPACT DERPC CDC50A SNX13 VMA21 CTSB PAK5 LAMA3 SORT1 LARGE2 AURKAIP1 COX16 RPLP1 ATP5PF GALNT4 NAP1L1 TMEM101 BCLAF3 TRIM37 PKHD1 AGRN COX6B1 KAT6B MYOM3 MAP3K1
ATP5MG GNB5 KLHL25 CFAP410 FAM193B KCNK5 SLC25A21 CGRRF1 EBAG9 HGH1 ZHX1 NPRL3 ZNF335 LRRC58 WLS CEP112 ZNF729 E4F1 IL17RB PTPN3 SETMAR ANP32A GSTO2 PARP16 CHN1
SPEG GPATCH4 POLR2I RALGPS2 BACE2 BAHD1 RNF149 CTSL NFE2L1 GRAMD2A AMPD1 POTEI HOMEZ TAF1B DNAH1 NAGS MOCS2 IER5L POLK JAG2 SEMA4C NR1D2 CTSA SGSH PEX2
AKT1S1 GTF2A1 NFYB KMT2B KLHDC10 LRP1 PIP4P2 DENND4B BMP1 NDST1 MPZL2 ZNF581 TBC1D30 DNAJC14 RPL31 EPHX4 TTC8 TAF11 TM7SF3 TMEM184A SNAPC2

Down-regulated or lower (146):
ATP8B3, CCNE2, KMT5B, BAX, ADIRF, CLCN5, SLC25A28, NOLC1, WIZ, MMACHC, SPIN1, MSANTD4, C2CD3, SLC19A2, PCDH1, AKTIP, PLK2, IL10RB, PPARD, PRKD1, NECTIN2, ZNF700, ACAT2, TAB3, PAFAH1B2,
IFIT3, F13A1, SAP30L, SLC39A7, GABPB2, VTN, HRH1, B3GNT2, FAM234A, LTBP1, ZNF431, GRAMD4, SERBP1, TBC1D13, MRPL52, FKBP1A, NOMO1, ANGPTL4, PLA2G4B, ZBTB5, TP73, AGTPBP1, ASTE1, CDK18, OSMR,
MRPS18B, YIF1B, ONECUT2, ZNF557, IQGAP2, PLAUR, BTN2A1, CIC, MZT2B, ZNF22, PSMG4, POLR2K, SGCB, CACNB3, FGFRL1, SCAND1, GEMIN8, TLCD4, TIMP2, SOD2, GFOD2, IQCB1, CERS4, PBXIP1, TROAP,
PTPN21, CCNYL1, USP20, TMEM14C, SHFL, PXN, CLASP1, FOXM1, DMXL2, ATP7A, LYRM1, NEIL3, SERPINE1, PTOV1, EPG5, GREB1, BRD10, HHEX, ZNF174, S100A5, EMP3, S100A16, LMF1, MLX, SUGCT,
ZNF711, PIMREG, AGAP2, TPM1, TMEM184B, ANKRD36, TBC1D22B, FAAH2, USP31, ITPKB, ILRUN, RPS26, TBC1D10B, ZNF611, LETMD1, NR4A2, COL14A1, KIAA1191, DENND2D, DENND11, HBA1, TMC4, ZBTB17, UBN2, CLN3,
FGF19, WDCP, RAB3IP, LAMTOR3, CYP2U1, CCDC127, TM7SF2, ACTBL2, NRBF2, DNAL4, TFDP2, SOX12, BIRC5, NFYA, ZNF185, DNMT3B, FKBP14, JAK3, UBXN8, ZFYVE28, ATXN7L3
